# Down-regulated Genes In Cerebellum Of 6 Mon HD Q140 Mice Vs Q20 GSE78270

Organism: Mus musculus
Source: Enrichr library HDSigDB Mouse 2021
Set type: gene signatures collected for Huntington's disease research
Resource: https://www.hdinhd.org/

Genes (1003):
Aarsd1, Abca4, Abcc12, Abhd14a, Abi3, Acaa2, Acad12, Acot13, Acot7, Acy1, Adamts10, Adamtsl2, Adamtsl4, Adcy4, Adgrv1, Adpgk, Afap1l1, Agt, Ahcy, Ahnak2, Aig1, Ajm1, Ak1, Akip1, Alad,
Aldh2, Alkbh6, Als2cl, Amigo3, Ampd2, Anapc11, Angptl6, Ankrd23, Ankrd9, Ap1s1, Ap2s1, Ap4b1, Apeh, Apod, Apoe, Arf5, Arhgap22, Arhgdig, Arl2, Arl6ip1, Arl6ip4, Arsg, Aspa, Atf5, Atoh7,
Atoh8, Atox1, Atp1b3, Atp5pb, Atp6v0b, Atp6v0c, Atp6v1f, Aup1, Aurkaip1, Avpi1, B3gat3, Babam1, Bad, Bag1, Baiap2l1, Baiap3, Baz1b, Bcam, Bcap31, Bcat2, Bcl7b, Bex3, Bfsp2, Bhlha9, Bin1,
Bmp1, Bola1, Bola2, Bola3, Bpgm, Brk1, Bsg, Bst2, C1qb, C1qbp, C1qtnf5, Cab39l, Cabp1, Cacfd1, Calml4, Caly, Camkk1, Capns1, Card10, Carns1, Catip, Cavin3, Cbln1, Cby1, Ccdc107,
Ccdc120, Ccdc181, Ccdc191, Ccdc3, Ccdc30, Ccdc63, Ccm2l, Ccnd3, Cd63, Cd81, Cd82, Cd9, Cdc42ep2, Cdk2ap1rt, Cdk2ap2, Cdk3, Cdk5, Cdkl4, Cdkn1c, Cdpf1, Cenps, Cers2, Cfap126, Cfap206, Cfap263,
Cfap410, Cfap44, Cfap65, Cfap69, Cfap74, Cfap91, Cfp, Cgnl1, Chchd10, Chchd2, Chchd3, Chchd6, Chek2, Chmp2a, Chrna3, Chrnb4, Cib1, Cimap1b, Cipc, Cisd1, Cited4, Clcn1, Cldn1, Cldn11, Cldn14,
Cldn2, Clptm1l, Clu, Cmas, Cmtm5, Cnbp, Cnp, Cnpy2, Cntfr, Coa3, Coa6, Coasy, Col16a1, Col20a1, Col4a3, Col5a2, Col6a1, Col7a1, Col8a1, Col8a2, Col9a3, Commd1, Commd3, Commd4, Comtd1,
Coprs, Cops9, Coq4, Coq8b, Cox14, Cox16, Cox17, Cox4i1, Cox5b, Cox6a1, Cox6c, Cox7a2l, Cox7b, Cox8a, Coxfa4, Cpt1c, Cradd, Crb2, Creld2, Crhr1, Crhr2, Crip1, Crip2, Cryab, Csrp1,
Csrp2, Cst3, Cstb, Ctdspl, Ctnnal1, Ctsa, Ctsh, Ctsz, Ctxn1, Cwc15, Cxxc5, Cyb561, Cycs, Cys1, Czib, Daam2, Dalrd3, Dbp, Dctn3, Dctpp1, Ddit3, Ddrgk1, Desi1, Dgat1, Dgcr6,
Dhrs11, Dhrsx, Dis3l, Dlec1, Dlk1, Dmpk, Dnah11, Dnai3, Dnai4, Dnajc30, Dnal4, Dnali1, Dock6, Dpcd, Dpy30, Dpysl2, Drc5, Drc7, Dus2, Dusp26, Dusp5, Dvl1, Dxo, Dync2i2, Dynll1,
Dynlrb2, Ech1, Echdc2, Ecm1, Ecrg4, Edf1, Eef1a1, Eef1b2, Efemp2, Egfl7, Eif3i, Eif3k, Eif5a, Eif6, Elmo3, Elmod3, Elob, Elof1, Elovl1, Elovl7, Emc10, Emc6, Emc9, Eme2, Emg1,
Endog, Eng, Enho, Eno3, Eno4, Enpp2, Ephx1, Erbb3, Esrra, Etfb, Etnppl, Eya2, Fa2h, Faap20, Fabp3, Fam193b, Fam89b, Fap, Fbf1, Fbln5, Fbxl15, Fbxo2, Fbxo36, Fbxo44, Fbxw4,
Fcgrt, Fcsk, Fdx1, Fgfr1op2, Fhad1, Fkbp2, Fkbp4, Fndc4, Foxj1, Fth1, Fuca1, Fxyd1, Fxyd3, G0s2, Gabarap, Gadd45g, Gal3st1, Galk1, Gamt, Garem2, Gas6, Gatd1, Gatm, Gcat, Gcdh,
Gde1, Gemin7, Gfap, Ggact, Gins2, Gipc1, Glis3, Glrx3, Glrx5, Glt8d1, Gm2a, Gmnc, Gmppb, Gnas, Gng5, Gnmt, Gpn2, Gpr62, Gpt, Gpx1, Gpx3, Gpx4, Gpx8, Grm4, Gsn,
Gstk1, Gstm2, Gstp1, Gstt1, Guk1, H2aj, H2az1, H2az2, H3c13, Haghl, Hapln2, Hcfc1r1, Hdac10, Hdgfl2, Hes6, Higd2a, Hint1, Hmg20b, Hmgn2, Hnrnpm, Hras, Hsd3b7, Hspa12b, Hspb8, Htr2c,
Htra2, Id3, Idh2, Iffo1, Ifitm1, Ifitm2, Ift27, Ift43, Igfbp2, Igfbp5, Igfbp7, Igfn1, Igsf21, Il17rc, Il20rb, Il33, Insc, Ints11, Ints7, Iqub, Irf3, Irx1, Iscu, Isyna1, Itpripl1,
Ivd, Jagn1, Josd2, Jtb, Kcne2, Kcnj13, Kcnk13, Kctd13, Kctd15, Kif1c, Kif9, Kl, Klc3, Klhdc4, Klhdc8b, Klk6, Krabd3, Krt18, Krt8, Krtcap2, Lama5, Lamtor1, Lamtor2, Lamtor4, Lbp,
Ldhb, Lgals1, Lgals3, Lgi3, Lhb, Limd2, Lims2, Litaf, Lmna, Lmx1a, Loxl3, Lrp10, Lrrc23, Lrrc73, Lrriq1, Lsm4, Ltbp3, Ltc4s, Ly6h, Mad2l2, Mak, Mal, Malt1, Map1lc3a, Map3k15,
Map7, Map7d1, Mapk11, Mapk12, Marcksl1, Matn2, Mbd3, Mbd6, Mbp, Mcee, Mcrip1, Mdfic, Mdk, Med29, Meltf, Metrnl, Mettl26, Mfrp, Mgp, Mgst1, Micall1, Mien1, Mif, Misp, Mlf1,
Mn1, Mobp, Morn2, Mpc1, Mpc2, Mpnd, Mpst, Mrfap1, Mroh7, Mrpl10, Mrpl11, Mrpl12, Mrpl2, Mrpl30, Mrpl36, Mrpl43, Mrpl52, Mrpl53, Mrpl54, Mrpl58, Mrps12, Mrps16, Mrps18c, Mrps25, Mrps26,
Mrps28, Mrps33, Mrps34, Mrps6, Mrps7, Msantd2, Mslnl, Msx1, Mt3, Mtch1, Mterf4, Mtfp1, Mvb12a, Mvp, Mxra7, Mycbpap, Mydgf, Myh14, Myl6, Myoc, Naa10, Naa38, Nab2, Napa, Nat9,
Nbeal2, Ndn, Ndrg1, Ndrg2, Ndufa12, Ndufa13, Ndufa2, Ndufa3, Ndufa5, Ndufa6, Ndufa7, Ndufa8, Ndufaf8, Ndufb10, Ndufb11b, Ndufb3, Ndufb5, Ndufb6, Ndufb7, Ndufb8, Ndufc1, Ndufc2, Ndufs5, Ndufs7, Neat1,
Neb, Nedd8, Nenf, Nfkbil1, Ngef, Niban2, Ninj1, Nkx6-2, Nme1, Nme2, Nme3, Nme5, Nmral1, Nnat, Nop10, Nop53, Nos3, Npc1l1, Npc2, Npm3, Npr3, Nr1h3, Nrep, Nsmf, Nt5c,
Ntan1, Ntmt1, Ntsr2, Nudc, Nudt18, Nudt9, Oca2, Odad1, Odad4, Odc1, Ormdl2, Osgin1, Oxld1, P3h3, P4hb, Pacsin3, Padi2, Paqr6, Paqr7, Pbxip1, Pcbp4, Pcolce2, Pcyt2, Pdcd2, Pde6d,
Pde8a, Pdf, Pdlim2, Per3, Pex16, Pex6, Pfdn1, Pfdn2, Pfdn5, Pfn1, Pgam1, Pgls, Pglyrp1, Pgrmc1, Phgdh, Phlda3, Phyhd1, Pih1d1, Pim3, Pkig, Plaat3, Plekhb1, Plekhg2, Plekhg4, Plekho1,
Plin3, Plk5, Pllp, Plp1, Plvap, Pmm1, Pmvk, Pnoc, Pnp, Polr2c, Polr2e, Polr2f, Polr2g, Polr2j, Pomc, Pop5, Postn, Ppdpf, Ppfibp2, Ppib, Ppie, Ppil1, Ppm1m, Ppox, Ppp1r12c,
Ppp1r14a, Ppp2r5a, Praf2, Prdx5, Prdx6, Prkcq, Prlr, Prmt6, Prodh, Prps2, Prr18, Prr22, Prxl2a, Prxl2b, Psmb10, Psmb2, Psmb4, Psmb6, Psmd4, Ptges2, Ptma, Ptms, Ptpn22, Pttg1ip, Pycr2,
Qdpr, Rab20, Rab24, Rabac1, Rabggta, Rabl6, Rack1, Ramp1, Rangrf, Rapgef3, Rasal1, Rbm15b, Rbm17, Rbm47, Rbp1, Rbpms2, Rcn3, Rdh5, Recql4, Reep4, Rer1, Rex1bd, Rfc2, Rffl, Rfng,
Rgcc, Rgl2, Rhob, Rhog, Rida, Rilpl1, Rmnd1, Rnaseh2c, Rnd2, Rnf181, Rnf187, Rnf208, Rnf5, Rnf7, Rogdi, Romo1, Rorc, Rpl12, Rpl13a, Rpl17, Rpl18a, Rpl19, Rpl21, Rpl23, Rpl23a,
Rpl26, Rpl27, Rpl27a, Rpl28, Rpl3, Rpl30, Rpl32, Rpl35a, Rpl35rt, Rpl36, Rpl36a, Rpl36al, Rpl37rt, Rpl38, Rpl39, Rpl4, Rpl6, Rpl7a, Rpl8, Rpl9, Rplp1rt, Rplp2-ps1, Rpp21, Rps10, Rps11,
Rps14, Rps15, Rps17, Rps18, Rps19, Rps2, Rps20, Rps21, Rps23, Rps24, Rps25, Rps26, Rps27a, Rps28, Rps29, Rps3, Rps5, Rps6kb2, Rps7, Rps8, Rpsa, Rrp9, Rsph1, Rsph9, Rtkn,
Rundc3a, S100a1, S1pr5, Samd1, Sarnp, Scamp4, Scand1, Scara5, Scly, Scube3, Scx, Sdc1, Sdf2, Sdhaf1, Sdr39u1, Sdsl, Sec11c, Selenon, Sem1, Sema3b, Septin9, Serhl, Serpinf1, Serpinh1, Sfrp5,
Sfswap, Sharpin, Shf, Shisa4, Shisa5, Shisa8, Sirt7, Six5, Slc16a11, Slc16a2, Slc16a8, Slc18a2, Slc1a5, Slc22a17, Slc24a5, Slc25a1, Slc25a10, Slc25a14, Slc25a29, Slc25a39, Slc29a1, Slc2a12, Slc35a2, Slc39a4, Slc39a7,
Slc43a3, Slc48a1, Slc4a2, Slc4a5, Slc5a5, Smad6, Smarcd3, Smdt1, Smim1, Smim11, Smim5, Smox, Sncg, Snf8, Snrpc, Snta1, Sod1, Sorbs3, Sox1, Spacdr, Spag16, Spcs1, Spef1, Spem1, Spice1,
Spindoc, Spint1, Spint2, Spr, Spsb2, Srarp, Srgn, Srp14, Srrm1, Srsf9, Ssbp1, Ssna1, St6galnac2, Stap2, Stard10, Stard3, Steap1, Stk11, Stk16, Stk38, Stmn1, Stmn2, Stmn3, Stmn4, Stub1,
Surf1, Susd2, Swi5, Sys1, Taldo1, Tbc1d2, Tbcb, Tbcc, Tcap, Tcf3, Tcirg1, Tcn2, Tctn2, Tekt1, Tepsin, Tfpt, Thap7, Them6, Thyn1, Timm13, Timm17b, Tinagl1, Tjp3, Tkt, Tldc2,
Tle5, Tma7, Tmco6, Tmed1, Tmed3, Tmeff1, Tmem120a, Tmem125, Tmem134, Tmem147, Tmem151a, Tmem160, Tmem161a, Tmem175, Tmem176b, Tmem205, Tmem231, Tmem242, Tmem256, Tmem266, Tmem35b, Tmem52, Tmem59, Tmem63a, Tmem81,
Tmem88, Tmem98, Tmie, Tmsb4x, Tnfsf12, Tomm22, Tomm34, Tomm6, Tomm7, Tpd52l1, Tppp3, Tpra1, Tprkb, Tpt1, Trabd, Trappc4, Trappc6a, Trex1, Trim59, Trim62, Trim8, Trmt1, Trpt1, Trpv4, Tsr3,
Tssc4, Tst, Ttll6, Tubb4a, Tubb4b, Tusc2, Txndc12, Txndc17, Tyro3, Tzmp1, U2af1, Ubap1l, Ube2m, Ubxn1, Ubxn10, Uck1, Unc119, Unc13d, Uqcc2, Uqcc3, Uqcr10, Uqcr11, Uqcrfs1, Uqcrh, Uqcrq,
Usp35, Vamp8, Vat1, Vegfb, Vipr2, Vkorc1, Vti1b, Vwa1, Vwa3a, Wbp1, Wdr74, Wdr83os, Wdr86, Wfikkn2, Wipf3, Wnk4, Wnt4, Wscd1, Ybx2, Ypel3, Zbtb45, Zcchc17, Zcwpw1, Zdhhc1, Zdhhc12,
Zfas1, Zfyve21, Znhit2

Study: GSE78270
